# Stripak Directs Pp2A Transformation GSE118272 1

Organism: Homo sapiens
Source: Enrichr library RNAseq Automatic GEO Signatures Human
Set type: genes differentially expressed between conditions of a GEO RNA-seq study

Up-regulated or higher (250):
TOMM20, RPL9P8, ADAM12, GLE1, RPL18A, SFT2D1, GRINA, DIRAS3, BCL9, ZCCHC24, ERO1A, SSRP1, ADAM17, MXRA7, ZNF664, KLHL12, SNAPC3, RABL2B, OSMR, TRPM7, DCBLD2, EFEMP2, VEGFB, SBF1, RPL39,
CH507-42P11.8, SLC23A2, ANXA2, SDC1, PLPBP, COL8A1, MSI2, PGM1, PTPRS, NOTCH1, STK17A, SGPL1, ENO1, ALDOA, DRAM1, SLC48A1, AKT2, MYRF, BNIP3, SYNJ2, SLC5A3, ARHGAP29, CLDN4, TNFRSF6B, SPP1,
CC2D1B, TIA1, RPL41, LTN1, EIF4B, RPL29, SALL1, PRDX2, GNG12, RPS6KA2, SSBP1, CLIC4, STARD7, RPSA, RPL17, RPL4, GLIS3, CGNL1, MSMP, SCEL, PJA2, RSL24D1, STRADB, SEC63, DDIT4,
BTBD2, RNF38, BHLHE41, GAA, VEGFA, IQGAP2, FOXG1, AMIGO3, YTHDF3, APPBP2, ABCA2, SPON1, RNF14, TEAD1, ZMYM4, LONRF2, PLOD2, SPA17, PSD3, HIF1A, CELF1, PARG, DSEL, EDIL3, NR2F2,
HDAC1, TBX18, RPL3, SLC4A7, TXNDC5, MAPK6, CRYZ, ANKIB1, CCNA1, MLEC, WDR19, SLF2, TMTC4, DPYD, UBXN4, BICC1, ITGAV, UBE2H, STK3, ZNHIT3, KIF13B, MPG, CASP3, MBTPS1, CD24,
AMIGO2, MAP2K1, EIF2AK1, DENR, APCDD1L, ITGB8, PHLDA1, SNAPC1, GDF15, PREPL, LIMCH1, FOXC1, ARPC5, RAB5C, MDM2, ATF2, ETV1, STT3B, PGK1, FTH1, SLC20A1, PTPRJ, ZNF185, LOXL1, YWHAZ,
GPI, C5orf15, UGDH, LLGL1, RDH10, LAMA5, ABHD3, IL33, NQO1, MRPS6, HMOX1, THBD, DPCD, MAP4K4, SBNO1, POLDIP3, SAT1, TRPM8, GPRC5B, LRRC59, RPL13A, RPL23A, RPS8, PSPH, RCN1,
FTL, NPTN, PCNP, NEK7, RBBP8, TBL1XR1, UBQLN1, PDPN, WIPF2, NECTIN3, CLK1, TPT1, COPS7A, TKT, ASAP2, IFT80, KLHL9, GNPDA1, KRT19, ADGRG1, CACNA2D4, G6PD, MMP14, WWTR1, ADGRE5,
ISYNA1, SFRP1, UCHL1, RFFL, MIF, NF1, CELSR1, CWC27, SEL1L, ST3GAL1, FRG2, CLMN, CDYL, MTAP, UBASH3B, TOB2, STMP1, AFF4, CD70, RPS2, MORC4, PNRC1, SYDE1, HSPB1, CNOT7,
PEBP1, GTF2F2, FZD1, FYTTD1, TMED4, ADIPOR2, SEC23B, EEF1A1, CD164, GRPEL2, STAG2, AK4, SLC6A8, DPYSL3, DALRD3, CAPZB, SLC14A1, VPS26B, RASSF3, EIF3L, RPL7A, SMIM14, MDH1, CLDN2, SLC35B2

Down-regulated or lower (250):
CHRDL1, FKBP1A, PODXL2, PLEKHO2, PLOD3, CDHR1, FZD4, B2M, ITM2C, PDLIM5, TMEM123, LOX, HSD11B1, AURKB, TM4SF1, EDN1, CD83, PGAP4, TPBG, MYL9, ETS1, INSIG1, HIPK3, EVA1A, C1QTNF1,
LYZ, ARHGDIB, SERPINB7, PDGFB, TNFRSF11B, LSS, COL10A1, EXT1, SCG5, SRPX, APMAP, SC5D, PEG10, JARID2, LIPA, GXYLT1, STAT3, MEF2D, COL5A3, GDPD5, MICB, ANXA3, TBC1D8, ILDR2, IGFBP5,
CCDC50, CEMIP2, EHD1, ACAT2, SLITRK4, TAP2, UGCG, P3H1, LOXL3, MYO1D, CCND1, CDV3, LBH, SORL1, FBN2, DOT1L, CSPG4, ALDH1A2, SNX9, TRIM6, HRAS, MCAM, LAMC1, ACTN1, CDH5,
NES, DSG2, TNFRSF21, FRMD3, IGFBP7, C1orf198, OAF, MGLL, B4GALNT3, ARID3A, SEZ6L2, NECTIN2, DHCR24, GPR68, F13A1, TUBB2A, ITGA6, EXTL3, PDP1, TLR4, MAP3K7CL, COL5A1, TPD52L1, SNCA, NTRK2,
THBS1, EOGT, ANXA6, EHD4, KLF6, RGS16, SLC43A3, CCDC9B, COLGALT2, INHBA, IGF2BP1, TSPAN15, GYPC, CCN3, BCHE, RRBP1, KLF9, ADGRF1, ATL1, SGK1, PTPRB, MICA, S1PR3, FDFT1, CCM2,
SQLE, MSRB3, GJB2, STC2, PCDH1, MYBL2, PGM2, CAMK4, SMPD1, TPM1, HLA-A, SERPINH1, CHPF, PALLD, PLCL1, ITGA11, ADGRF5, SERPINB2, TCF19, CHFR, DKK3, CDH11, PLEK2, RRM2, CCN2,
NOX4, TAP1, ARL6IP1, TAGLN, ST6GAL2, DOCK9, SDC2, SMC1A, IL4I1, HLA-B, COL4A2, FGF1, CSGALNACT1, CDK2, CEP55, COL11A1, APBB1, SERPINE1, MAPK11, LGMN, TCF4, VGLL3, CREG1, SHROOM3, FZD6,
ITGA4, COL4A1, COL1A2, CD40, PTGFRN, DHCR7, LOXL2, GALNT3, CYS1, NCEH1, GLT8D2, GREM1, IGFBP4, IL7R, SOX7, PLXNA2, SORBS2, ADORA1, COL25A1, ADAMTS15, MVD, RASSF5, HEG1, DNAJC1, CDCA4,
RTN4, ISM1, ANGPTL2, HMGA2, SHISA9, PODXL, ENPP1, MMP9, CYP51A1, ST8SIA5, PXDN, MAPRE2, L1CAM, PLOD1, CAP2, HSPA5, ELAVL2, TUFT1, TMOD2, ULBP2, CAV1, IGFBP3, SLC27A4, CXCR4, CRIM1,
CLEC11A, NRGN, GRK5, BAZ2A, CCDC69, EPHB6, HLA-C, CD163L1, ARHGEF40, HBEGF, TMEM98, WNT5A, SLC2A6, TUBB6, TRBC2, IMPDH1, TIE1, GAP43, CCN1, ITGA5, GPR176, HMGCS1, TRIB2, SLC39A8, CD82

Study: GSE118272
